Organism: Homo sapiens
Source: Harmonizome dataset LINCS L1000 CMAP Chemical Perturbation Consensus Signatures
Set type: small molecule perturbation
Association: gene-small molecule associations by differential expression of gene following small molecule perturbation
Measurement: gene expression by L1000 assay

Increased expression (2):
HMOX1, FOSL1

Set: EMF-sumo1-11
